CPC020 VCAP 24H-perphenazine-10.0
Homo sapiens, Enrichr library LINCS L1000 Chem Pert

Set type: genes differentially expressed after treatment with a drug or compound
Resource: https://clue.io/

Up-regulated or higher (37):
AKR1C3 AKT1 ARHGAP19 ARHGAP28 ASPH ATP5PF BATF BLTP1 CA12 CACYBP CBFA2T2 CD3E CDK2 CFAP45 CHRDL1 CIZ1 CLTA DIPK2B DLGAP1 DLGAP4 DNAJC9 DSG2 DSP DTNA EP400
FGA GHR GNB5 GPATCH1 HAVCR1 IFNA2 NAXD NOTCH1 NPM1 NPR2 PNLIPRP2 PPP2R5D

Down-regulated or lower (18):
- WIPI1 (WD repeat domain, phosphoinositide interacting 1)
- ACAP1 (ArfGAP with coiled-coil, ankyrin repeat and PH domains 1)
- APOOL (apolipoprotein O like)
- CEP135 (centrosomal protein 135)
- B4GALT1 (beta-1,4-galactosyltransferase 1)
- APOC4 (apolipoprotein C4)
- ARL3 (ARF like GTPase 3)
- ARHGEF40 (Rho guanine nucleotide exchange factor 40)
- API5 (apoptosis inhibitor 5)
- FTSJ1 (FtsJ RNA 2'-O-methyltransferase 1)
- ATP4B (ATPase H+/K+ transporting subunit beta)
- CYB5B (cytochrome b5 type B)
- GABRG2 (gamma-aminobutyric acid type A receptor subunit gamma2)
- ASH1L (ASH1 like histone lysine methyltransferase)
- ANKRD12 (ankyrin repeat domain 12)
- ASGR2 (asialoglycoprotein receptor 2)
- BRCA2 (BRCA2 DNA repair associated)
- ACSL5 (acyl-CoA synthetase long chain family member 5)
